# INTS3

Organism: Homo sapiens
Source: CM4AI KOLF21J CRISPRi Gene Perturbation Atlas, Harmonizome

Up-regulated genes (257):
PLEKHD1, CNDP1, DDX47, KLK8, ZBTB7A, MORN3, MINAR2, CHST2, PCDHB10, TRIM17, ADGRE2, CIT, SLC10A4, CEP19, ZNF343, FOXP3, ZNF747, SLC7A14, PTPRR, MT1M, ACSL5, AIPL1, KCNQ4, RNPEPL1, CNGB3,
NCF2, CTAGE15, ITIH4, PLA2G4B, NTSR1, PVALB, GHRHR, FOXA1, RCAN1, OXTR, CCDC190, SHISAL2A, CA2, ARRDC4, NFKBIE, ESPNL, PGF, GOLGA6L7, SPAM1, LHFPL1, SMIM41, EPAS1, WFDC8, MAB21L2, AKR7L,
HS3ST1, CYP1B1, ARHGEF2, RTP1, NCAPG, MID2, CNR2, FGF16, DUSP1, GLRB, MASP1, LRRC8E, SOX30, SLC15A1, ANKRD30BL, PURA, KCTD19, KLHL4, MAP3K8, RPS6KA4, CNGA4, C1orf56, STMN2, RNF25, H2BC26,
HECTD4, DACH2, ANXA9, RFX1, PRSS36, VWCE, CCL2, CLEC4A, C11orf86, TMEM171, PF4, TRMT10A, PRSS3, SLC11A1, DQX1, VAMP5, BIN2, GDF9, TRIM72, CHST15, PCDHGA1, ZNF597, TCF25, RSPO2, RNF207,
C2CD4D, WIF1, ERAS, NLRP3, MANSC1, JUNB, KCNH6, PRR35, AARD, ITGB1BP2, LRMDA, OR2A14, GTSF1, DSG3, NCR1, ALPK1, WDR31, UNC80, OLFM3, KCNMB1, SULT1A2, ADGRE3, SMC1B, LRTM2, LURAP1L,
RADX, DZIP1L, KCNS1, GPR146, STARD10, LIAT1, RENBP, HCST, ELFN2, APBB1IP, RASGRF2, C1orf202, TM4SF5, HEATR9, C1QTNF12, SVOPL, TRIM62, KCTD11, CRYBA1, RDH12, IKZF1, RCSD1, DACT3, INPP1, OR2F1,
SDHB, FNDC9, CFAP44, TMEM265, KCNA7, PROM2, PLAC8L1, LAMA1, CFAP410, IL31RA, TDRD9, SAMSN1, TMPRSS6, H2BC11, AKNAD1, ZNF165, C19orf47, ARHGAP9, HELZ2, MUC16, ZSCAN20, USH2A, TDRD12, CYB561D2, SFTPD,
ZNF792, OR11A1, RUMY3, KPNA7, SNAP91, ALDH1L1, BMPER, B3GNT4, CTF1, SLC37A2, SPRED3, KAT2B, SHISA7, NLRP1, TNFRSF18, PMP22, HLA-DOB, BRME1, PSMB4, HRH3, LINGO2, TMEM187, ADRA1D, TMEM132E, DNAAF8,
SLC5A10, COL9A2, SGCZ, ECEL1, INSL6, SLC46A1, CDCP2, GRM6, C16orf89, VSIG10L2, ZNF853, THSD1, DISP3, ADGRD1, MDH1B, TGFB3, PPIF, GPR171, CD82, RGPD5, GPR143, CCDC32, SLC6A17, EGFL8, C11orf71,
RDH16, GEM, CRIP2, SH2D7, PDE4C, INHA, C12orf42, TMC8, PLEKHN1, C6orf52, VWDE, H3C1, PROX1, ZNF225, SCART1, PARP11, ADGRF5, MOB3C, ARRDC2, MYO15A, SERPINA11, APLNR, TFPI, SYT15B, RUFY4,
VIRMA, PCDHB15, ACAN, FCN3, RGN, SHISA3, NSMCE3
